Organism: Homo sapiens
Source: Harmonizome dataset Carcinogenome Chemical Perturbation Carcinogenicity Signatures
Set type: small molecule perturbation
Association: gene-small molecule perturbation associations by differential expression of gene following small molecule perturbation
Measurement: gene expression by L1000 assay

Increased expression (30):
- PNKP (polynucleotide kinase 3'-phosphatase)
- NUDT9 (nudix hydrolase 9)
- HERC6 (HECT and RLD domain containing E3 ubiquitin protein ligase family member 6)
- E2F2 (E2F transcription factor 2)
- RPP38 (ribonuclease P/MRP subunit p38)
- MEST (mesoderm specific transcript)
- STIMATE (STIM activating enhancer)
- NOL3 (nucleolar protein 3)
- RFNG (RFNG O-fucosylpeptide 3-beta-N-acetylglucosaminyltransferase)
- TIAM1 (TIAM Rac1 associated GEF 1)
- EVL (Enah/Vasp-like)
- HEBP1 (heme binding protein 1)
- SATB1 (SATB homeobox 1)
- NOTCH1 (notch receptor 1)
- GSTZ1 (glutathione S-transferase zeta 1)
- MOK (MOK protein kinase)
- IKBKE (inhibitor of nuclear factor kappa B kinase subunit epsilon)
- ABCC5 (ATP binding cassette subfamily C member 5)
- NFATC4 (nuclear factor of activated T cells 4)
- MCM3 (minichromosome maintenance complex component 3)
- LOC122526780 (uncharacterized LOC122526780)
- DCUN1D4 (defective in cullin neddylation 1 domain containing 4)
- TEX10 (testis expressed 10)
- H2BC12 (H2B clustered histone 12)
- MX1 (MX dynamin like GTPase 1)
- CSK (C-terminal Src kinase)
- NR1H2 (nuclear receptor subfamily 1 group H member 2)
- STK10 (serine/threonine kinase 10)
- RRAGA (Ras related GTP binding A)
- RSAD2 (radical S-adenosyl methionine domain containing 2)

Decreased expression (24):
ADI1, SLC7A5, MAPK13, FASTKD5, ST6GALNAC2, UBE3C, LDHD, CNDP2, VDAC1, GOLT1B, WASHC4, IARS2, POLR2I, MAP7, ZW10, RFC2, ZNF586, NT5DC2, CCNB2, GNAS, RNF167, MRPS2, TCTN1, TLCD3A

Gene set: CRCGN012_HEPG2_24H:O11
hydrochlorothiazide 2.47 um perturbation at 24 h in HEPG2 (Carcinogenome)
